Organism: Homo sapiens
Source: Enrichr library LINCS L1000 Chem Pert
Set type: genes differentially expressed after treatment with a drug or compound
Resource: https://clue.io/

Up-regulated or higher (32):
- CDKN2A (cyclin dependent kinase inhibitor 2A)
- PIK3R3 (phosphoinositide-3-kinase regulatory subunit 3)
- NPY (neuropeptide Y)
- CTTN (cortactin)
- KNOP1 (lysine rich nucleolar protein 1)
- PRAMEF11 (PRAME family member 11)
- ALDOB (aldolase, fructose-bisphosphate B)
- PSMB10 (proteasome 20S subunit beta 10)
- DPY19L2P2 (DPY19L2 pseudogene 2)
- ERBB3 (erb-b2 receptor tyrosine kinase 3)
- STUM (stum, mechanosensory transduction mediator homolog)
- CDK10 (cyclin dependent kinase 10)
- HNRNPH2 (heterogeneous nuclear ribonucleoprotein H2)
- COL4A3 (collagen type IV alpha 3 chain)
- MBNL1 (muscleblind like splicing regulator 1)
- ATXN2L (ataxin 2 like)
- PLEKHM1 (pleckstrin homology and RUN domain containing M1)
- GHR (growth hormone receptor)
- GRK6 (G protein-coupled receptor kinase 6)
- ADK (adenosine kinase)
- COPZ1 (coat protein complex I subunit zeta 1)
- ARHGAP22 (Rho GTPase activating protein 22)
- TCF20 (transcription factor 20)
- CEP85 (centrosomal protein 85)
- DMAC2 (distal membrane arm assembly component 2)
- BNIP3 (BCL2 interacting protein 3)
- GUCY1B2 (guanylate cyclase 1 soluble subunit beta 2 (pseudogene))
- DCTN5 (dynactin subunit 5)
- PACSIN3 (protein kinase C and casein kinase substrate in neurons 3)
- LIMK2 (LIM domain kinase 2)
- EPS8L1 (EPS8 signaling adaptor L1)
- CDKL3 (cyclin dependent kinase like 3)

Down-regulated or lower (80):
- ABHD6 (abhydrolase domain containing 6, acylglycerol lipase)
- ACO2 (aconitase 2)
- ADGRB2 (adhesion G protein-coupled receptor B2)
- AKR7A3 (aldo-keto reductase family 7 member A3)
- AKT3 (AKT serine/threonine kinase 3)
- ANKRD12 (ankyrin repeat domain 12)
- ANXA11 (annexin A11)
- APEH (acylaminoacyl-peptide hydrolase)
- ARHGAP33 (Rho GTPase activating protein 33)
- ARID1A (AT-rich interaction domain 1A)
- ATP2B2 (ATPase plasma membrane Ca2+ transporting 2)
- ATP9A (ATPase phospholipid transporting 9A)
- B3GALT1 (beta-1,3-galactosyltransferase 1)
- BNC2 (basonuclin zinc finger protein 2)
- CACNA1I (calcium voltage-gated channel subunit alpha1 I)
- CAV1 (caveolin 1)
- CBL (Cbl proto-oncogene)
- CCDC81 (coiled-coil domain containing 81)
- CD247 (CD247 molecule)
- CD81 (CD81 molecule)
- CDC14A (cell division cycle 14A)
- CDK1 (cyclin dependent kinase 1)
- CIAO3 (cytosolic iron-sulfur assembly component 3)
- CLN3 (CLN3 lysosomal/endosomal transmembrane protein, battenin)
- CPNE6 (copine 6)
- CRB1 (crumbs cell polarity complex component 1)
- CYP3A43 (cytochrome P450 family 3 subfamily A member 43)
- DEGS1 (delta 4-desaturase, sphingolipid 1)
- DNASE2 (deoxyribonuclease 2, lysosomal)
- DOCK6 (dedicator of cytokinesis 6)
- DPM2 (dolichyl-phosphate mannosyltransferase subunit 2, regulatory)
- DUSP4 (dual specificity phosphatase 4)
- EP300 (EP300 lysine acetyltransferase)
- ERGIC3 (ERGIC and golgi 3)
- FUBP1 (far upstream element binding protein 1)
- GFAP (glial fibrillary acidic protein)
- HBB (hemoglobin subunit beta)
- HDC (histidine decarboxylase)
- HEG1 (heart development protein with EGF like domains 1)
- HEMK1 (HemK methyltransferase 1, mitochondrial release factors N(5)-glutamine)
- HLA-DMA (major histocompatibility complex, class II, DM alpha)
- HSPA13 (heat shock protein family A (Hsp70) member 13)
- ITCH (itchy E3 ubiquitin protein ligase)
- LHCGR (luteinizing hormone/choriogonadotropin receptor)
- LINC00472 (long independently transcribed non-coding RNA 472)
- LINC01565 (long independently transcribed non-coding RNA 1565)
- MAB21L1 (mab-21 like 1)
- METRN (meteorin, glial cell differentiation regulator)
- MNAT1 (MNAT1 component of CDK activating kinase)
- MOG (myelin oligodendrocyte glycoprotein)
- MRPS16 (mitochondrial ribosomal protein S16)
- NQO2 (N-ribosyldihydronicotinamide:quinone dehydrogenase 2)
- NRIP3 (nuclear receptor interacting protein 3)
- NTRK2 (neurotrophic receptor tyrosine kinase 2)
- NUCB2 (nucleobindin 2)
- P2RY13 (purinergic receptor P2Y13)
- PKLR (pyruvate kinase L/R)
- PLXNA1 (plexin A1)
- PPP1R14B (protein phosphatase 1 regulatory inhibitor subunit 14B)
- PRDX6 (peroxiredoxin 6)
- PREPL (prolyl endopeptidase like)
- PSMC6 (proteasome 26S subunit, ATPase 6)
- RAB21 (RAB21, member RAS oncogene family)
- RFC2 (replication factor C subunit 2)
- RFPL2 (ret finger protein like 2)
- RPL18 (ribosomal protein L18)
- RRN3 (RNA polymerase I transcription factor RRN3)
- SIKE1 (suppressor of IKBKE 1)
- SLC22A1 (solute carrier family 22 member 1)
- SLC3A2 (solute carrier family 3 member 2)
- SMNDC1 (survival motor neuron domain containing 1)
- SOX11 (SRY-box transcription factor 11)
- SSTR3 (somatostatin receptor 3)
- STAT5B (signal transducer and activator of transcription 5B)
- TMEM258 (transmembrane protein 258)
- TUBB6 (tubulin beta 6 class V)
- UBE2J1 (ubiquitin conjugating enzyme E2 J1)
- USP14 (ubiquitin specific peptidase 14)
- WWOX (WW domain containing oxidoreductase)
- ZDHHC6 (zDHHC palmitoyltransferase 6)

Gene set: CPC018 PHH 24H-vorinostat-10.0
